Organism: Homo sapiens
Source: Enrichr library RNA-Seq Disease Gene and Drug Signatures from GEO
Set type: genes differentially expressed between conditions of a GEO RNA-seq study
Resource: http://www.ncbi.nlm.nih.gov/geo/

Up-regulated or higher (497):
ABCF1, ACIN1, ACTB, ACTG1, ACTN4, ACTR3, ADAR, AHNAK, ANKRD12, ANP32A, ANP32B, ANXA2, ANXA5, ANXA6, AP2M1, AP3D1, ARFGEF2, ARHGAP30, ARHGAP45, ARHGDIA, ARHGEF2, ARID1A, ARL6IP5, ASAH1, ASS1,
ATAD2, ATF5, ATOX1, ATP13A3, ATP5F1A, ATP5F1B, ATP6AP1, ATP6V1G1, ATP8B2, ATXN2L, B2M, BAZ1B, BCAP31, BIRC3, BLTP2, BRD2, BTF3, BTG2, CAP1, CAPRIN1, CBX3, CBX6, CCDC88A, CCL3, CCL3L3,
CCND1, CCPG1, CCT2, CCT3, CCT4, CCT6A, CCT7, CCT8, CD28, CD59, CD63, CD74, CDC37, CDV3, CEBPZ, CEP350, CFL1, CFLAR, CHAF1A, CHD4, CIRBP, CLN6, CLPTM1L, CLTC, CNBP,
CNOT1, COPA, CPT1A, CSDE1, CTSA, CTSB, CTSD, CTSZ, DDOST, DDX1, DDX17, DDX23, DDX24, DDX39B, DDX3X, DDX5, DENND4B, DHFR, DHX9, DIAPH1, DMXL2, DNAJA1, DNMT1, DST, DYNC1H1,
DYNLL2, ECPAS, EEF1A1, EEF1B2, EEF1G, EEF2, EHD3, EID1, EIF2S3, EIF3A, EIF3B, EIF3D, EIF3G, EIF3I, EIF4A1, EIF4A2, EIF4B, EIF4G1, EIF4G2, EIF4H, EIF5, EIF5B, ELL2, ELOA, ENO1,
ENSA, EPRS1, ERGIC1, ERICH3, ERP29, EWSR1, FAM111B, FAM50A, FANCI, FEN1, FLNA, FMNL1, FOXN3, FTH1, FTSJ3, FUS, GALNT2, GARS1, GART, GCN1, GDI1, GNAS, GNB1, GNL3, GNS,
GPATCH4, GRINA, GRN, GTF2F1, HCFC1, HCLS1, HDLBP, HEXA, HLA-A, HLA-B, HLA-C, HLA-E, HMGA1, HNRNPA1, HNRNPA2B1, HNRNPA3, HNRNPAB, HNRNPF, HNRNPH1, HNRNPK, HNRNPL, HNRNPM, HNRNPU, HOMER3, HSP90AA1,
HSP90AB1, HSPA4, HSPA8, HSPA9, HSPD1, HSPE1, HUWE1, ICAM1, IGF2R, IGHA2, IGHE, IK, IKZF3, IL6R, ILF2, ILF3, IMPDH2, INPP4A, IPO5, IPO7, IQGAP1, IQSEC1, IRAK1, KANK1, KARS1,
KCNAB2, KCNK1, KHSRP, KIF21B, KLHL6, KMT2D, KPNB1, LAMP1, LARP1, LCP1, LDHB, LIMD1, LONP1, LRPPRC, LRRK1, LTAP1, M6PR, MACF1, MAGEA1, MAGEA3, MAGEA4, MARCKS, MATR3, MCL1, MCM2,
MCM3, MCM3AP, MCM4, MCM5, MCM6, MCM7, MEF2D, MFN2, MKI67, MKNK2, MSH6, MSN, MT-ATP6, MT-ATP8, MT-CO1, MT-CO2, MT-CO3, MT-CYB, MT-ND1, MT-ND4, MT-ND5, MT-ND6, MTDH, MYH9, MYO18A,
MYO5A, NAA15, NACA, NAMPT, NAP1L1, NAP1L4, NARS1, NASP, NEU1, NFE2L1, NFKB2, NGRN, NOC2L, NOLC1, NONO, NOP56, NOP58, NPEPPS, NPM1, NRDC, NUCLEOLIN, NUDC, NUMA1, NUP188, OAS1,
OAS3, ODC1, OGA, ORAI2, OS9, OTUD5, P4HB, PA2G4, PABPC1, PABPC4, PAICS, PALM2AKAP2, PAPOLA, PARP1, PBXIP1, PCBP2, PCM1, PCNA, PDCD11, PDCD4, PGK1, PHACTR1, PIM2, PKM, PKN1,
PLXNA4, POLE3, POLR2A, POU2AF1, POU2F2, PPM1G, PPP1R16B, PRDM2, PRKCSH, PRKD3, PRKDC, PRPF19, PRRC2A, PRRC2B, PRRC2C, PSAP, PSMC1, PSMC2, PSMC4, PSMC5, PSMD2, PSMD4, PTBP1, PTDSS1, PTMA,
PXDN, QPCT, RAB7A, RACK1, RAN, RANBP2, RBBP4, RENBP, RNF187, RPL10A, RPL11, RPL13A, RPL15, RPL17, RPL19, RPL23, RPL24, RPL26, RPL27, RPL3, RPL30, RPL31, RPL32, RPL35, RPL37,
RPL37A, RPL4, RPL41, RPL5, RPL6, RPL7, RPL7A, RPL7L1, RPL9, RPLP0, RPLP1, RPN2, RPS10, RPS13, RPS14, RPS15A, RPS16, RPS17, RPS18, RPS19, RPS23, RPS27, RPS27A, RPS3, RPS3A,
RPS4X, RPS5, RPS6, RPS7, RPS8, RPSA, RRAGD, RSL1D1, SAFB, SART3, SCAMP3, SCARB2, SCRN1, SDC1, SEC14L1, SEC24C, SELPLG, SERBP1, SERF2, SET, SF1, SF3B1, SF3B2, SF3B4, SH3KBP1,
SLC39A1, SLC3A2, SLTM, SMARCA4, SMARCA5, SMC1A, SMC2, SMC3, SMC4, SMG1, SNRNP200, SON, SPCS1, SPRING1, SPTAN1, SPTBN1, SQSTM1, SRCAP, SREBF2, SRP14, SRRM2, SRRT, SRSF11, SRSF2, SSRP1,
ST13, ST6GAL1, STAT1, STIP1, SUMF2, SUPT16H, SUPT5H, SUPT6H, SYMPK, SYNCRIP, TAF15, TAF7, TAX1BP1, TCF3, TCP1, TFRC, TLN1, TMBIM6, TMEM184B, TNFRSF17, TNS3, TOPBP1, TOR3A, TPM3, TPP1,
TPR, TPT1, TRIM28, TRIP12, TRPM7, TSPAN3, TSPY1, TSPY4, TSPY8, TSPY9, TTC17, TTC3, TUBB, TXLNA, TXN, TYK2, UBA2, UBA52, UBAP2L, UBC, UBE2D3, UBE2G2, UBR4, UBR5, UBTF,
UCHL1, UHRF1, VARS1, VAT1, VAV1, VCP, VIM, VOPP1, WARS1, WASHC2A, WDR1, WDR33, XPO1, XPOT, XRCC5, XRCC6, YBX1, YWHAB, YWHAE, YWHAZ, ZBTB38, ZMIZ2

Down-regulated or lower (498):
ABHD12B AC002398 AC010970 AC093616 ACOXL ADAM10 ADAT3 ADD3 AGAP1 AK3 ALDOA ALG9 ANO4 ANTKMT APBB2 ARHGAP11A ARHGAP19 ARL5B ARL6IP1 ARSA ARSB ATE1 ATP2A2 ATP5MJ ATP6V0E2
AURKA AURKB AZIN1 BACH2 BAK1 BBIP1 BCAT1 BCL2L2-PABPN1 BIRC5 BLMH BMPER BORA BSCL2 BUB1 C10orf90 C21orf91 C3orf52 C4orf46 CADM1 CALM2 CAMK4 CANX CAV1 CBFB CCDC117
CCDC163 CCDC167 CCDC50 CCL5 CCNA2 CCNB1 CCNB1IP1 CCNB2 CCNF CCR10 CCR2 CD180 CD300LF CD320 CD79B CDC20 CDC25C CDCA3 CDCA8 CDK1 CDK14 CDK2AP2 CDK6 CDKN2B CDKN2C
CDKN3 CEBPB CEMIP2 CENPA CENPL CENPM CEP20 CEP55 CH17-264B6 CH17-431G21 CHAC1 CHID1 CHSY1 CIBAR2 CKAP4 CKS1B CKS2 CLEC7A CLIC1 CLIC4 CMIP COQ5 CORO1A COX17 COX8A
CPD CRADD CTC-435M10 CTC-575D19 CTD-2021K4 CTD-2192J16 CTDSPL2 CXCR4 CYBA CYP26A1 DBF4B DBI DCAF12 DCP2 DCTN3 DCXR DEPDC1 DEPDC1B DERL1 DERL3 DESI2 DET1 DLGAP5 DNAJB11 DNAJB9
DPAGT1 DR1 DTD2 DYNC2I2 ECT2 EDNRB EFCAB11 EGR1 EIF1 ELK1 ELMO1 ELOVL5 EMC9 ENTPD7 ESRP1 EYA2 F2R FAABTP FAM107B FAM174A FBXL13 FBXO27 FKBP14 FRS2 FUT8
G2E3 GALNT4 GANAB GAPDH GCLM GEMIN2 GGH GLYCTK GOLPH3L GOT1 GPAA1 GPT2 GRIP1 GSTP1 GSTZ1 GTF2E1 GTF3A GTSE1 H2AC18 H3P6 HAX1 HBB HBD HERPUD1 HMGN2
HPSE HS2ST1 HSP90B1 HSPA13 HSPA5 HSPE1-MOB4 HYCC1 IGF1 IGKC IGKJ1 IGKV3-20 IGLC1 IGLJ1 IGLL5 IGLV2-8 IL6ST INHBE IPMK ISG20 ISOC2 ISY1-RAB43 ITGAE ITGB7 ITM2C JCHAIN
JPT1 JUN JUP KBTBD8 KCNA3 KCNQ5 KCTD5 KDELR2 KIF20A KLHL7 KNSTRN KPNA2 KRAS LAPTM4A LAPTM5 LBH LBR LDHA LGALS1 LIN28B LMAN2 LPCAT3 MAD2L1 MAN2B1 MANF
MAP2K6 MCU MDM2 MEI1 METTL4 MFAP3 MICOS13 MIF MINDY3 MLC1 MPC1 MPV17L2 MPZL1 MRPL12 MRPL52 MRPL53 MRPL54 MT-ND2 MT-ND3 MT-ND4L MTFR1 MTFR2 MTHFD1L MTHFD2 MTND2P28
MTPN MXD1 MYCBP MYCL MZB1 MZT1 MZT2A MZT2B NAGA NCEH1 NDC1 NDNF NDUFA11 NDUFAF3 NDUFB11 NDUFB8 NEK2 NFATC3 NFU1 NLRP7 NME1-NME2 NMU NOMO2 NOMO3 NPB
NR5A2 NRF1 NUCB1 NUCKS1 NUDT1 NUF2 NUSAP1 NXN OAZ1 OIP5 ONECUT2 OSTC OTUD1 P2RX5 P2RY8 PAFAH2 PAG1 PAK2 PAQR9 PARM1 PARPBP PBK PCGF3 PCK2 PCTP
PDE7A PDIA4 PECAM1 PEDS1-UBE2V1 PHF19 PHGDH PIF1 PIGK PIMREG PITPNC1 PLAAT2 PLK1 PLP2 PMS2P1 PMVK POC1A POMK PPIA PPIAP22 PPIB PPIL3 PRADC1 PRC1 PRCP PRDM5
PRDX2 PRDX6 PRR15 PRUNE1 PSAT1 PSMC1P1 PSME2 PSPH PSRC1 PTPA PTRHD1 PTS PTTG1 PYCR1 RAB30 RAB36 RAB39B RAC2 RACGAP1 RALGPS2 RAPGEF5 RBM47 RCCD1 RGPD2 RHBDD1
RHEBL1 RHNO1 RHOU RIMBP3C RNASEH2C RNF2 RNF26 RNF5 ROM1 RP11-1035H13 RP11-134F2 RP11-176H8 RP11-512M8 RP11-544M22 RP11-577H5 RP11-599B13 RP11-613M10 RP11-745O10 RP11-887P2 RPA3 RPL18AP3 RPL21P119 RPL23A RPL28 RPL39L
RPL8 RPS15 RPS4XP19 RUMY1 RUMY2 RUMY3 RUMY4 S100A4 S1PR1 SACK1D SAMTOR SCML2 SDF2L1 SEC24A SEC24D SEL1L SELENOK SELL SEPHS1 SFMBT2 SGO1 SHMT2 SIAH2 SKA1 SLA
SLAIN1 SLC1A4 SLC1A5 SLC25A10 SLC25A6 SLC30A1 SLC33A1 SLC35B1 SLC35D1 SLC35E3 SLC67A2 SLC6A5 SLC6A9 SLC7A1 SLC7A11 SLC7A5 SLCO5A1 SMIM11B SMN1 SMOC1 SND1 SNHG33 SNRPN SNTB1 SORT1
SPATC1L SPCS2P4 SPHK2 SPINK2 SPINT2 SPPL3 SPTLC2 SSR2 ST6GAL2 ST8SIA2 ST8SIA4 SUSD6 SWSAP1 SYNJ2BP-COX16 TEN1 TENT5C TESC THBS1 TIMM10 TLCD4 TM9SF1 TM9SF2 TMED10 TMEFF1 TMEM116
TMEM160 TMEM183A TMEM256 TMEM39A TMEM41A TMEM50B TMPRSS3 TMSB4X TPX2 TRAC TRAM1 TRBC1 TROAP TRUB1 TSPAN12 TSPAN5 TUBA1B TUBA1C TXNDC12 TXNDC5 UBALD2 UBE2D2 UBE2G1 UBE2J1 UBE2S
UBE2SP2 UBE2W UCP2 UGDH UNC13C UXT VAMP7 VANGL1 VEGFA VPS51 VSIR VXN WDR4 WNT5B XXBAC-BPG246D15 YIPF5 ZFAND3 ZFP69B ZMPSTE24 ZNF200 ZNF709 ZNG1B ZNRF1

Gene list: 5-Azacytidine U266 24hr-10nM GSE56623
Study: GSE56623
